BRD-K85606544_neratinib_HS578T_24_h_1.11_um
Homo sapiens, Harmonizome dataset LINCS L1000 CMAP Signatures of Differentially Expressed Genes for Small Molecules

Set type: small molecule perturbation
Association: gene-small molecule associations by differential expression of gene following small molecule perturbation
Measurement: gene expression by L1000 assay

Increased expression (63):
NPY1R ADA CD44 WIPI1 ATP2B4 MAGEA3 HMOX1 OLFML2A S100A9 ANGPT1 NTS CBS NQO1 SLC1A4 TFF3 ENPP2 MNDA TSC22D3 CHI3L1 TENT5C MICALL1 OGT MAGEA6 FAM30A CLU
PPBP IRF9 IGKV1-5 JCHAIN AKR1B10 SERPINA1 RAB13 TPBG S100A12 H2AC6 EPHA3 PBXIP1 ADGRG1 INTS3 SLC2A3 PIR CSTA EIF4B ITGB4 PCK2 BLVRB SELENOP MSRB2 LAMA3 SLC7A11
MAPKAPK2 DUSP22 H2BC12 CDC42BPA ADAM28 P4HTM PGGHG COL4A5 SEPTIN10 YPEL5 HMG20B BEX3 1060P11.3

Decreased expression (67):
- RFC3 (replication factor C subunit 3)
- PSMB8 (proteasome 20S subunit beta 8)
- ADD3 (adducin 3)
- HNRNPD (heterogeneous nuclear ribonucleoprotein D)
- MCM4 (minichromosome maintenance complex component 4)
- SERPINE1 (serpin family E member 1)
- NET1 (neuroepithelial cell transforming 1)
- CDK1 (cyclin dependent kinase 1)
- INHBA (inhibin subunit beta A)
- TGFBR2 (transforming growth factor beta receptor 2)
- GINS1 (GINS complex subunit 1)
- GLIPR1 (GLI pathogenesis related 1)
- CSGALNACT1 (chondroitin sulfate N-acetylgalactosaminyltransferase 1)
- SRSF6 (serine and arginine rich splicing factor 6)
- WEE1 (WEE1 G2 checkpoint kinase)
- GPRC5A (G protein-coupled receptor class C group 5 member A)
- TMEM97 (transmembrane protein 97)
- SFRP4 (secreted frizzled related protein 4)
- KIFBP (kinesin family binding protein)
- HLA-DQB1 (major histocompatibility complex, class II, DQ beta 1)
- TUBB4B (tubulin beta 4B class IVb)
- AEBP1 (AE binding protein 1)
- TYMS (thymidylate synthetase)
- SRSF1 (serine and arginine rich splicing factor 1)
- CDC6 (cell division cycle 6)
- H4C3 (H4 clustered histone 3)
- CALD1 (caldesmon 1)
- USP1 (ubiquitin specific peptidase 1)
- ZWINT (ZW10 interacting kinetochore protein)
- SERINC5 (serine incorporator 5)
- NEMP1 (nuclear envelope integral membrane protein 1)
- MCM2 (minichromosome maintenance complex component 2)
- PHLDA1 (pleckstrin homology like domain family A member 1)
- POLE2 (DNA polymerase epsilon 2, accessory subunit)
- MCM7 (minichromosome maintenance complex component 7)
- RRM1 (ribonucleotide reductase catalytic subunit M1)
- KIF18B (kinesin family member 18B)
- CENPU (centromere protein U)
- HLA-DQA1 (major histocompatibility complex, class II, DQ alpha 1)
- NUDT4 (nudix hydrolase 4)
- ENC1 (ectodermal-neural cortex 1)
- BRCA1 (BRCA1 DNA repair associated)
- PCNA (proliferating cell nuclear antigen)
- COL10A1 (collagen type X alpha 1 chain)
- CAMK2N1 (calcium/calmodulin dependent protein kinase II inhibitor 1)
- PMEPA1 (prostate transmembrane protein, androgen induced 1)
- ARL4C (ARF like GTPase 4C)
- PNP (purine nucleoside phosphorylase)
- PPP3CA (protein phosphatase 3 catalytic subunit alpha)
- AGPAT5 (1-acylglycerol-3-phosphate O-acyltransferase 5)
- ACSL3 (acyl-CoA synthetase long chain family member 3)
- TFAP2B (transcription factor AP-2 beta)
- PHLDA2 (pleckstrin homology like domain family A member 2)
- CTPS1 (CTP synthase 1)
- RRM2 (ribonucleotide reductase regulatory subunit M2)
- DDX21 (DExD-box helicase 21)
- TFDP1 (transcription factor Dp-1)
- TSPYL5 (TSPY like 5)
- HELLS (helicase, lymphoid specific)
- UBE2C (ubiquitin conjugating enzyme E2 C)
- GGCT (gamma-glutamylcyclotransferase)
- COMP (cartilage oligomeric matrix protein)
- CCN2 (cellular communication network factor 2)
- CD24 (CD24 molecule)
- DTL (denticleless E3 ubiquitin protein ligase adapter)
- TCF4 (transcription factor 4)
- COL11A1 (collagen type XI alpha 1 chain)
